Lap2alpha Fibroblasts Knockout GSE70149
Mus musculus, Enrichr library RNA-Seq Disease Gene and Drug Signatures from GEO

Study: GSE70149
Set type: genes differentially expressed between conditions of a GEO RNA-seq study
Resource: http://www.ncbi.nlm.nih.gov/geo/

Up-regulated or higher (498):
Psma3, Ddah1, Pxn, Plekho2, Gm21742, Socs6, Hoxb9, Cebpb, Noc2l, Pxdn, Pakap, Eif1a, Lxn, Sympk, H4c14, Wars1, Grin2b, Snf8, Rpl28, Gm38356, H2-D1, Mfsd1, H3c15, Arhgef5, Gapdh,
Actn4, GM10040, Siglec1, Adgrg6, Lrp1, Mid1, Slc16a1, Fhl3, Ifrd1, Kpna2, Plac8, Pla2g7, Hmga1, Bex3, Smad4, Sipa1l1, Mef2d, Ptgs1, Dpysl3, Tubb6, Tmcc3, Nfkbiz, Lgals3bp, Ncam1, Hs2st1,
Ldha, Cd63, Rbms1, Eif4a1, Ptgs2, Uchl5, Irf2bpl, Plec, Col12a1, Fasn, Hoxc4, Tenm4, Pgs1, Fblim1, Ly6a, Map4, Mmd, Apol9a, Thbd, Rnf213, Ap2a2, Map3k20, Dync1h1, Marcksl1, Hmga2,
Osmr, Rock2, Cpxm1, Stat3, Impact, Sgk1, Nucleolin, Ifih1, Ltbp2, Shmt2, Pcdhgb4, Etf1, Akr1b1, Mfge8, Loxl2, Mcm3, Eno1, Mroh1, Hdgfl3, Spp1, mt-Nd1, Prdx6, Gsto1, Syne2, Cdon,
Rtp4, Npc2, Mfap3l, Rps20, Trio, Gpr153, Rbm22, Slc1a3, Vamp3, Prkn, Ier5l, Rpl36al, Ube2d3, Akt1, Flrt2, Stat1, Pmepa1, Fbln2, Twist2, Igsf10, Zyx, Antxr2, Capn2, Phgdh, Gabpb2,
Slc75a1, Itgb5, Fxyd5, Tgfbr2, Alcam, Dysf, Rgl1, Ankhd1, Igfbp7, Cdc42bpb, Rps14, Rpl29, Foxg1, Ran, Lpar1, Grem2, Pfn1, Gask1b, Smarca4, Rsbn1, Mta1, Slc25a13, Phactr4, Cask, Rpl23a,
Zfp281, GM10801, St3gal1, Thbs1, Helz2, Gvin1, Capg, Slc44a2, Lmo4, Eya1, Net1, AW551984, Eif5a, Specc1, Lbh, Pdgfc, mt-Nd3, Tcf4, Itga7, Axl, Samd9l, Hoxc5, Cacna1c, Hsp90aa1, Pfkl,
Grem1, Tnc, Srp54b, Csnk1a1, Med23, Ntn1, Gli2, Ndufa12-ps, Cldn12, Rnf126, Etv1, Lars1, Spry1, Pcdh7, Atic, Tpm1, Slc39a1, Ctdp1, Cdca4, Tpbg, Fam32a, Chst15, Htra1, Erdr1x, Ppan,
Nab2, Col16a1, Pa2g4, F3, Fdps, Pdia6, Kif26b, Rigi, Rangap1, Mthfd1, Cavin2, Ptprf, Lrig1, Tor1aip2, Cth, Apc, Vim, Ybx1, Mybbp1a, Rnf19b, Diaph1, Pum2, Emp1, Zfp462, Fhl1,
Mecom, Coro1c, Parp12, GM10719, Tcerg1, GM10718, Nedd9, Tnfaip2, Pde4b, GM10717, Eftud2, Hk2, Slc16a3, Parp9, Gvin2, Cep170, Spats2, Etv5, Igf2bp2, Aldoa, Ifitm3, Arhgap29, B2m, Trp53, Eif2s1,
Sf3b4, Rps26, Synpo, Slit3, Cyth3, Uck2, Rpl17, Jun, Col11a1, Eps8, Zeb1, Has2, LHFP, Sulf1, Nabp1, Tagln2, Scap, Thy1, Bst2, Pcdh18, Fbln5, Pdzrn3, Basp1, Il1rl1, Lpp,
Rab10, Nr4a1, Gm10182, Errfi1, Rbm25, Ctsb, GM21738, Eif2ak2, Eif3d, Hectd1, Rpl3, Col5a2, Rhou, Atp5f1a, Oasl2, Trap1, Runx3, Igfbp4, Rhob, Dtx3l, Scarf2, Ifit1, GM10721, Papola,
Dlst, Svep1, Gbp2, Shisa5, Tpm3, Rbm19, Frmd6, Mast2, Steap2, Noct, Parp14, Mdn1, Csde1, App, Phldb2, Tmbim6, Fbn2, Igf2bp1, Mars1, Khdrbs3, Lima1, Ank3, Rarg, Ptma, Slc39a6,
Nrp1, Spire1, Lars2, Cyb5r3, Reep5, Fosl2, Ndst1, Tead1, Col3a1, Fip1l1, Exosc10, Elp2, Aif1l, Tshz1, Irf9, Tsku, Ddx24, Arhgap5, Prkd1, Shox2, Ptp4a2, Gxylt2, Slit2, Anxa5, Adgrl2,
Col4a1, Ifit3, Ereg, Actn1, Cd44, Itga6, Nid2, Pbx1, Hs6st2, Mt1, Pura, Ly6e, Nampt, Vgll3, Rps29, Eif5, Oxsr1, Dlg1, Carm1, Mapk6, Ctnna1, Sipa1l3, GM10800, Col4a2, Cdc42ep3,
Gpr149, Ddx1, Dhx30, Dok1, Wac, Ifi44, Ahnak2, Gbp3, mt-Nd2, Mif, Tinagl1, Col5a1, Trim25, Sel1l, Loxl3, Rpl13a, Lox, Aup1, Lss, Mtor, Rps7-ps3, Lrrc8c, Rpsa-ps10, Rpl7, Ssbp3,
Hoxb3, Pkm, Rad23b, Ghr, Utp20, Spry4, Zc3h14, Npm1, Rnf225, Crabp1, Asph, Sema3e, Dlc1, Med13l, Il6st, Slc38a6, Atg2b, Fam107b, Pde4d, Pdlim2, Ccn4, Il13ra1, Mme, Stat2, Parva,
Cluh, Tcof1, Efemp1, Tnk2, Ccbe1, Gm14176, Sting1, Adar, Ptprk, H2-K1, Cnn2, Togaram1, Tmsb10b, Col7a1, Spata13, Dkk3, Pde3b, Pgk1, Brd8, Sema3a, Msn, Lamb1, Fbn1, Ifi211, Esyt2,
Ywhaq, Adcy7, Cpsf3, Odc1, Hspa9, Rftn1, Mia2, Gm8730, Cxadr, Ppfibp1, Man1a, Chd3, Nfkb1, GM10715, Ybx3, Cdkn2a, Dst, Tgfbr3, Nars1, Sdc1, Skil, Afg3l2, Cald1, Ppp4r3a, GM20390,
Bzw2, Midn, Ddx18, Hif1a, Twist1, Nfatc4, Hspg2, Hbegf, Snx30, Fst, Nlrc5, Psmc1, Prmt5, Galnt2, Nrk, Ice1, Agrn, Ptk7, Prkg2, Hycc1, Irgm1, Gaa, Pgam1, Grb10

Down-regulated or lower (497):
H4c8, Timp2, Morf4l2, Hnrnpa3, Gm45038, Hspa4l, HIST1H2AP, Setd7, Wls, Lmna, Ccn1, Fam114a1, Tpm2, H2ac13, Racgap1, Uhrf1, Fkbp9, Sf3b2, Flnc, Tbc1d2b, Ywhaz, Peg10, Iqsec1, H2bc12, Ftl1,
Gm28437, Tulp4, Slc29a1, Zdhhc20, Slc30a4, S100a6, Emilin2, Cyld, Copa, Amfr, H2bc7, Efnb2, Ctnnd1, Ccnd2, Smarca5, Ar, Cd9, Kpna2rt, Fam120a, Birc6, Kif11, Col1a2, Erbin, Rpl21, Ccna2,
Nptn, Smc3, Slc25a4, Glud1, Gdi2, Tes, Calm2, 6820431F20Rik, Pcdhgc3, Col1a1, Anxa1, Tsc22d1, Gm28661, Mapk8ip3, Rnd3, Pak3, Polr2a, Postn, Eeig2, Dpysl2, Hmgn2, Kdelr2, Atn1, Plxnb2, Eif3e,
Ncapd2, Tcp1, Uba52, Creb5, Cyb5b, Cfl1, Adamts1, Psat1, Serf2, Vps35, Nfatc3, Ppp1ca, Nfic, Rps3a1, Nid1, Ank, Wnk1, Atad2, Pten, Calu, Gm42669, H2bc3, Oxct1, Lamp1, Rpl35rt,
Ywhae, Rpl15, Myo9b, Naca, Stmn1, Hnrnpk, Tcf25, Ptn, Rtn4, Sf3b3, Rpsa, Ddb1, Adam9, Hnrnpf, Tpt1, Ubb, Gm42927, Sh3d19, Nisch, Prrc2a, Brd4, H3f3b, Smc4, Srpx2, Nfat5,
Rassf2, Zmynd11, Sned1, Aars1, Plxnd1, Dock11, Dlk1, Ckap5, Gm10259, Huwe1, Gas1, Pdia3, Epb41l1, Serpinb6a, Nacc1, Rps10, Aplp2, Chd9, Ddx5, Scd2, H4c4, Sgce, Sptbn1, Txndc5, Fat4,
Bgn, Pabpc1, Rps24, Tspan9, Slc38a4, Actg1, Ecm1, Prkaca, Rbfox2, Top2a, Hcfc1, Sumo2, Tanc2, Arhgap31, Eef1g, Aldh1l2, Rhobtb3, Psap, Cp, Tsc22d2, Apbb2, Rps12-ps3, Tpm4, Loxl1, Gas7,
Crim1, Slc38a2, Rbm3, Lgals1, Maged1, H3c8, Arhgdia, Socs5, Cmtm4, Tmem65, Sdc2, Eif4g1, Dlg5, Prelid1, Oxr1, Mtch1, H2bc4, Flnb, Sh3glb1, Gsn, Hsp90ab1, Bptf, Rpl19, Atp11a, Zbtb20,
Eif4g2, Fstl1, Ano6, H3c11, H1f4, Ahnak, Rpn2, Rpa1, Mmp2, H2bc8, Cpe, Cplane1, mt-Atp6, Tns3, Anxa2, Sash1, Armcx2, Fn1, Ube2i, Epb41l3, Fat1, BC005537, Rps27, Pbrm1, Klf6,
Rps6ka3, Stip1, Cox8a, Capza2, G6pdx, Ehd1, Pik3r1, Arid1b, Gm10275, Brd2, Man2a1, Mtrnr2l7, Egfr, Pcolce, Tuba1b, Col6a1, Rad21, Gfpt1, Eif4a2, Myo18a, Tuba1a, Zeb2, Sema5a, Mcm5, Hspa1b,
Rpl18a, Kmt2d, Nsd3, Serpinh1, Marcks, Mtpn, Rpl13, Glg1, Tm9sf3, Arhgef12, Aebp1, Gm37515, Psd3, Cdk14, Gstm1, Maged2, Prkca, Ccdc107, Csgalnact1, Pcm1, Nmt2, Tkt, Cyp1b1, Aldh18a1, Ndufb2,
Serbp1, Asah1, Tmem43, H4c12, Smo, Gm37009, Pclaf, Tacc1, Neo1, Dclk1, Gm21092, Sqstm1, Srgap3, Fmr1, Canx, Ttc3, Hspa5, Akap12, Rps4x, Pam, Anapc5, Rplp0, Nfix, Cav1, Ptprs,
Sec31a, Ehd2, H4c3, Thra, Adamts5, Tnks, Top2b, Ca13, Scd1, Nrg1, Ebf1, Rpl6, Rpl10, Nopchap1, Mcc, Atl3, H1f2, Coxfa4, Prdx2, Gnas, Hook3, Hells, Dap, Pcdh19, Psmb1,
Tnks2, Hnrnpa2b1, Ccdc50, Dcn, Tubb2a, mt-Cytb, Sec24d, Tle5, Fth1, Mki67, Pkd1, Cdh11, Zfp207, Gm28438, Myo10, Pcna, Actr1a, Copg1, Tcaf1, Cavin1, Cltc, Itga5, Azin1, Eef2, Jpt2,
H2ac19, Sparc, Atp6-ps, Smtn, Gm42785, Cxcl12, H2ac12, Atrx, Surf4, Rps2-ps10, Sh3pxd2a, Gm17131, H3c7, Prune2, Cbx5, Lasp1, Emb, P4hb, Adamts2, Rps28, Zmynd8, H1f1, Glo1, H2bc18, H2ac6,
Rps18, Cnn3, Tm4sf1, Thbs2, Nckap1, Tubb5, Acly, Ubc, Hmga1b, Ttc28, H3c2, mt-Nd5, Pdha1, Map1b, Nap1l1, Slc6a6, Smchd1, Daam2, Qki, Ipo5, Myh9, Flna, Palld, Uba1, Kdm2a,
Enpp2, Sfrp2, Gm29216, Ssr3, Vcan, Tmem38b, Plxna1, Prpf8, Ogn, mt-Co1, Eef1a1, Ankrd17, H1f3, Rpl41, Sox9, Anxa6, Wdr1, Mprip, Adam19, H2bc6, Srrm2, Usp34, Dek, Gfra2, Cxcl5,
Macf1, Tmsb10, Tmed2, Dstn, Tmem106b, Mbnl1, Fscn1, Hspa8, Camk1d, Pdgfra, Lrrk2, Kat6a, Col6a2, Fads1, Ccl7, Ddx3x, Acta2, Slc44a1, Rps3, Pea15a, Lnpep, Tmpo, Ap2m1, Prrc2b, mt-Co3,
Abce1, Eif2s3x, Gm17132, Caprin1, Nrn1, Col6a3, Uhrf2, Hsp90b1, Plk2, 5031439G07Rik, Ssr1, Rpl39, Ildr2, Rps15a, Cul4a, Snx18, Pcbp2, Calm3, Zfhx3, Nfib, Ddx6, Pja2, Sacs, Gabarap, Tfdp1,
Serpinf1, H2bc11, Gdi1, Itgb1, Zmiz1, Ccnb1, Arsb, Mical2, Nedd4, Gli3, Magi3, Rps2, Cnot1, Myl12b, Adgra2, Purb, Rpl32, Sec61a1, Taok1, Ppia, Fau, S100a10
